Set: CPC014 HEPG2 6H-s1172-10.0
Species: Homo sapiens
Database: Enrichr library LINCS L1000 Chem Pert
Set type: genes differentially expressed after treatment with a drug or compound
Resource: https://clue.io/

Up-regulated or higher (38):
- AHR (aryl hydrocarbon receptor)
- ALG8 (ALG8 alpha-1,3-glucosyltransferase)
- AMZ2 (archaelysin family metallopeptidase 2)
- ARHGAP28 (Rho GTPase activating protein 28)
- ATP6V0C (ATPase H+ transporting V0 subunit c)
- ATRAID (all-trans retinoic acid induced differentiation factor)
- AURKA (aurora kinase A)
- CA12 (carbonic anhydrase 12)
- CASP6 (caspase 6)
- CCDC25 (coiled-coil domain containing 25)
- CD164 (CD164 molecule)
- CDC45 (cell division cycle 45)
- CEP164 (centrosomal protein 164)
- CHRDL1 (chordin like 1)
- CLCN7 (Cl-/H+ antiporter 7)
- CLPX (caseinolytic mitochondrial matrix peptidase chaperone subunit X)
- CMAS (cytidine monophosphate N-acetylneuraminic acid synthetase)
- CORO2B (coronin 2B)
- CORT (cortistatin)
- CREM (cAMP responsive element modulator)
- DHDDS (dehydrodolichyl diphosphate synthase subunit)
- DSG2 (desmoglein 2)
- DYRK1A (dual specificity tyrosine phosphorylation regulated kinase 1A)
- EHD3 (EH domain containing 3)
- FAM131B (family with sequence similarity 131 member B)
- FFAR2 (free fatty acid receptor 2)
- GDI2 (GDP dissociation inhibitor 2)
- KLK8 (kallikrein related peptidase 8)
- PLSCR2 (phospholipid scramblase 2)
- PLSCR4 (phospholipid scramblase 4)
- PLXDC1 (plexin domain containing 1)
- PPCDC (phosphopantothenoylcysteine decarboxylase)
- PPP1R17 (protein phosphatase 1 regulatory subunit 17)
- REX1BD (required for excision 1-B domain containing)
- SLC27A3 (solute carrier family 27 member 3)
- SLC29A1 (solute carrier family 29 member 1 (Augustine blood group))
- TIPARP (TCDD inducible poly(ADP-ribose) polymerase)
- VAPB (VAMP associated protein B and C)

Down-regulated or lower (50):
ADI1, AFF1, AGL, APEH, API5, APOA1, ASGR1, BCAP29, CACNA1I, CAPNS1, CAPRIN1, CCKBR, CD55, CDX1, COPE, CTSD, CXCL2, DDR2, EID1, EPHA3, EPS8, FAM234B, FEN1, FPGS, GATA3,
GRIN1, IL16, ILK, ITGB3, KIF14, KLK13, NALF2, NOX1, NPAS1, NPBWR2, NPHS2, NR2F6, NR4A2, PMP22, ST7, STAMBP, WASHC3, ZNF783, ZNF787, ZNF79, ZNHIT2, ZNHIT3, ZNHIT6, ZSCAN12, ZYX
